# BD-60-ZK54_0.01uM

Organism: Homo sapiens
Source: Harmonizome dataset NIBR DRUG-seq U2OS MoA Box Gene Expression Profiles
Set type: drug perturbation
Association: gene-drug perturbation associations by differential expression of gene following drug perturbation
Measurement: gene expression by RNA-seq

Dose=0.01uM, 4-[4-(4-(6-Chloronaphthalene-2-sulfonyl)piperazine-1-carbonyl)phenyl]pyridine 1-oxide, Inhibitors of Blood Coagulation Pathways;Coagulation Factor Xa Inhibitors targeting F10 (Novartis, 22628097)

Increased expression (6):
MUC2, POLR2F, ROMO1, COX6B1, DMAP1, FAU

Decreased expression (20):
RPL11, RXYLT1, NFKBIA, SF3B6, RBPJ, PPDPF, MYL6, ZNF740, TARDBP, LRRC37B, MAGED1, CDC20, RPS14, TOR1B, ZSCAN29, DCAF7, INTS4, GFM2, JDP2, WTAP

Link: https://pubchem.ncbi.nlm.nih.gov/compound/22628097
